Organism: Homo sapiens
Source: Enrichr library LINCS L1000 Chem Pert Consensus Sigs
Set type: genes differentially expressed after treatment with a drug or compound
Resource: https://maayanlab.cloud/sigcom-lincs/#/Download

Up-regulated or higher (241):
A2M, ABHD3, ABHD5, ADD3, ADIRF, AGT, AKR1C3, AKR7A3, ALAS2, ALKBH1, ANKS1A, ANPEP, AQP1, ARL2BP, BANP, BBX, BMP6, BSG, CA2, CASP2, CCDC86, CCNA2, CCNE2, CD1B, CD1C,
CD200, CD40, CD53, CD86, CD93, CDC20, CES2, CHD1L, CIAPIN1, CKLF, CLIC2, CNOT7, CNOT9, COQ8A, CPB1, CPE, CPOX, CPT1A, CXCL14, CYTIP, CYTL1, DAPK1, DEFB1, DNAJA3, DYNLT1,
E2F2, ECI2, ELK3, ERGIC2, ETFA, EVI2A, F2RL1, F5, FA2H, FABP4, FABP5, FADD, FAM222B, FANCI, FAR2, FBN1, FHL1, FKBP1B, FKBP5, FUBP1, FYB1, FZD5, GAL, GAMT, GATM,
GEMIN2, GLUD2, GMCL1, GMFG, GMPR, GNAI1, GNG11, GOLM1, GPC3, GPX4, GTF2E1, GTF3A, GUCY1A1, GUK1, HEY1, HGD, HMG20B, HNRNPL, HOXC6, HSD17B12, HSP90AA1, HSPA8, HSPD1, HYAL1, IFIT2,
IFRD2, IGF2BP3, IKZF1, IL17RB, IL1RN, IL6R, ILKAP, IQGAP2, ITGA6, ITPKB, IVNS1ABP, KIAA0753, KIF14, LAP3, LBP, LRRFIP1, LSM5, LTF, LYL1, LYZ, MAGEA3, MAN2A1, MAP7, MCOLN1, MED28,
MEX3D, MFSD12, MMD, MN1, MPP1, MRPL11, MRPL57, MSH2, MTF2, MUC5AC, MXI1, MYCBP, MYH10, MYRF, NFATC3, NFE2, NGRN, NLRP2, NRGN, NTSR1, NUP93, NUTF2, OSBPL11, PCSK6, PDE2A,
PDIA3, PF4, PFDN5, PIP, PITPNC1, PLAC8, PLCL2, PLEKHA1, PLIN2, PLK1, PLN, PLVAP, POGLUT2, PPBP, PPP1R1A, PRDX2, PRKACB, PRKAR2B, PROM1, PRSS3, PSMA1, PSMA7, PSMD11, PXMP2, QDPR,
RAB13, RAB32, RAB4A, RAMP1, RAP1GAP2, RAPGEF5, RASA4, RBP4, RCN2, RDX, RGS5, RIN3, RNASET2, RPF1, RPL36, RPS26, RRAGD, RRP8, RSAD2, SELENOP, SELL, SEMA6A, SERPINA1, SERPINA6, SETD6,
SLC16A1, SLC27A2, SLC2A1, SLC38A2, SLC3A1, SLC6A8, SNRPG, SNX10, SNX11, SPRR1A, SPRR1B, SQOR, ST6GAL1, STK10, SUV39H1, TAL1, TFR2, THEMIS2, TIAM1, TLE4, TM4SF4, TMEM140, TMT1A, TOB1, TPK1,
TREM2, TRMT112, TRMT13, TSPAN1, UBE2B, UBE2C, UBE2E3, UGT2B28, UROD, USP10, ZNF165, ZNF200, ZNF281, ZNF423, ZNF544, ZNF93

Down-regulated or lower (247):
ADAMTS1, ADAMTS5, ADRB2, AGAP1, AGR2, AGRN, AHCYL1, AHNAK, ALCAM, AMIGO2, AMOTL2, ANXA2, ASNS, ATF4, ATP6V1D, AVIL, BASP1, BCL3, BTG1, C1R, C1S, CCL20, CCN1, CCN2, CCNB1,
CD44, CD9, CDC45, CDH19, CEBPB, CEMIP, CEP55, CERS6, CHAC1, CHI3L1, CHPT1, COL14A1, COL16A1, COL1A2, COL21A1, COL3A1, COL5A1, COL5A2, COL6A3, COPS7A, CSRP1, CST1, CTSB, CTSH, CXCL1,
CXCL5, CXCL8, CYP4B1, DCN, DEFA5, DEFA6, DMD, DUOX2, EFEMP1, EGR3, ELOVL4, EMP2, ENC1, ENO2, ENTPD4, EPB41L3, EPHX1, EYA2, FABP1, FBLN1, FBXO11, FGF9, FHOD3, FLG, FMOD,
FUT8, GALC, GALNT10, GAS1, GASK1B, GATA6, GBP1, GOLT1B, GPM6A, GPRC5A, GRIA2, HAS2, HERPUD1, HGF, HLA-DQA1, HOMER1, HPGD, HSPA12A, ID4, IFRD1, IGF1, IGFBP6, IKBKE, INSIG1, IRS1,
JMJD6, JUNB, KCTD5, KLF10, KLK11, KRAS, KRT13, KRT15, KRT19, KRT23, LAMA2, LAMB1, LCN2, LGALS1, LGALS3BP, LGR5, LHFPL6, LIF, LIMCH1, LIPG, LSS, LUM, M6PR, MAPKAPK2, MATN2,
ME1, MLPH, MMP12, MPPED2, MT1E, MT1F, MT1H, MT1HL1, MT1X, MXRA7, MYH9, MYOF, NAV3, NECAP1, NEFH, NID2, NPC2, NR1D2, NR2F1, NR4A1, NR4A2, NRCAM, NRIP3, NUPR1, OGN,
OLFM4, OLFML2A, P3H2, PBX1, PCP4, PCSK2, PDGFRA, PENK, PFKL, PFN2, PGAM1, PHLDA1, PHLDA2, PI3, PKM, PLAT, PLK2, PLOD2, PLPP3, PLS3, PPP1R15A, PPP2R5E, PRR16, PSMD2, PTCH1,
PTGDS, PTN, PTPRG, RABAC1, RARRES1, RBFOX2, RCN1, RGS13, RHOBTB3, RIMS3, RNH1, RUBCNL, RUNX1, S100A10, S100A11, S100A6, SAMD4A, SCD5, SCNN1A, SCPEP1, SELENBP1, SEMA3C, SERPINB2, SERPINB4, SFRP4,
SHISAL1, SHMT2, SIK1, SLC17A6, SLC25A11, SLC2A3, SLC5A1, SLC67A1, SLC75A1, SLC7A11, SLC7A5, SLCO1B3, SOX11, SRD5A1, SRPX2, STC1, STC2, SYBU, TAGLN, TARBP1, TAX1BP3, TBX3, TCTA, TIMM9, TLE2,
TMEM14A, TNFAIP2, TNS3, TPSAB1, TPSB2, TRIM16, TSPAN4, TUBB3, TUBB4B, TUBB6, USP6NL, USP7, UST, VAMP1, VEGFA, VEGFC, VLDLR, WFDC2, WNT5A, ZC3H12A, ZEB2, ZIC1

Set: Flavanone
